Organism: Homo sapiens
Source: Enrichr library L1000 Kinase and GPCR Perturbations
Set type: genes differentially expressed after knockdown, knockout, mutation or overexpression of the named gene
Resource: https://clue.io/

Up-regulated or higher (300):
ABCB9, ACTL7B, ADAM3A, ADAMTS8, ADRA1A, ADRB1, AFF3, AGFG2, AGRP, AJAP1, AKAP1, AKAP13, AKAP6, ALX3, ANGEL1, ANKS1B, AP4M1, ASIP, ATF2, ATG12, ATP8B3, ATXN2L, B3GALT5, BMP1, BPY2,
BRF1, BRSK2, BUD31, C11orf16, C22orf31, C3orf36, CASZ1, CAT, CATSPERG, CCDC70, CCDC85C, CCIN, CCR3, CCT8L2, CD58, CDH20, CEACAM21, CFAP43, CHRM5, CLCN1, CLTB, CLTCL1, CNR1, COMT, CRBN,
CRCP, CROCCP3, CSPP1, CSRP1, CTF1, CYLC2, DAPK2, DKKL1, DLG4, DLX6, DNAH9, DNAI2, DNAI4, DPY19L1P1, DRC11, DRC3, DRD3, DYM, EDEM2, EHD2, ENTREP2, EPB41L4A, EPN3, ETV7, EXOC6B,
FAM110D, FAM182B, FASLG, FBXL18, FCGR1A, FKRP, FNDC11, FNDC8, FOXB1, FSTL4, FUT7, FZD9, GAB1, GABRQ, GABRR1, GALR2, GCM1, GCNT4, GGTLC2, GHSR, GIPC1, GLS, GNAT1, GOLGA8G, GPC1,
GPR32, GPR68, GPR85, GRID2, GRIP1, GRK1, GRM5, GSPT1, GSTK1, H2AC15, H2AC16, H2AC18, H2BC11, H2BC14, H2BC3, H4C7, HCRTR1, HES2, HEXA-AS1, HGFAC, HIPK3, HIVEP2, HOXD12, HOXD13, HTR7P1,
HYDIN, IGFALS, IKZF4, IL2, IL3, ING4, INPP4A, INSL5, IRGC, ITPK1, IVL, KANK3, KCNC4, KCNG1, KCNH4, KIAA0408, KIF1A, KIF1C, KIR2DL3, KLHL35, KLK15, KPNA1, KPNA5, KRT19P2, KRT33A,
LAD1, LARGE1, LEP, LETM1, LILRP2, LINC02249, LLPH, LPAL2, LRIT1, LRRC75B, LTA, LY6G6D, LY6G6E, MAP2K4, MAP2K7, MBL1P, MGAT3, MKRN7P, MMP25, MOG, MR1, MROH9, MSI1, MTSS2, MUSK,
MVB12B, MYF5, MYH7, MYL10, NIPAL3, NKX2-8, NLGN3, NOP16, NPAP1, NPAS3, NRAP, NRF1, NUDT7, OPRL1, OR2H2, OTOF, PABPC1, PCDH1, PCIF1, PDE11A, PDGFB, PDIA2, PFKFB2, PGK2, PHF14,
PHLDA3, PIN1P1, PITX3, PIWIL1, PKD2L2, PLA2G2E, PLD1, PLEKHG6, PMS2P4, PRDM16, PRDM9, PREP, PRKACG, PSG3, PSG4, PSG6, PSG7, PWAR5, PYY, RAB40A, RAB7A, RAB9BP1, RASAL1, RBMXL2, RNF17,
RNF32, ROM1, RPL23, RPL29, RPL7, RPS3A, RS1, RXRB, S1PR2, SAA3P, SCN2B, SELPLG, SEMA6C, SGCD, SIRT4, SLC18A3, SLC1A5, SLC2A8, SLC39A2, SLC41A3, SLC6A9, SNAI1, SNX13, SOCS7, SOX1,
SOX15, SOX30, SOX5, SPATA1, SPATA6L, SQSTM1, SRCAP, SSTR3, ST7, TACR1, TARS1, TAS2R10, TBX1, TBX4, TBX5, TCL6, TCP10L3, TEX13A, TLE6, TM9SF3, TMC7, TMEM144, TNP2, TP53AIP1, TPT1P8,
TRIM46, TRPC5, TSGA10, TSKS, TTC38, TUBB7P, TULP2, UCP3, ULK4, UPK2, VAMP5, VPS53, WDR25, WNT4, XCR1, ZBBX, ZBP1, ZBTB6, ZDHHC18, ZNF324B, ZNF471, ZNF668, ZNF79, ZNHIT1, ZXDB

Down-regulated or lower (300):
AAAS ADAMTS20 ADCYAP1 ADGRV1 AFF2 AGO1 AIPL1 AKAP5 ANKRD26 ARHGAP24 ASCL2 ASCL3 ATG10 ATXN8OS AURKC AZGP1P1 BPESC1 BTBD7 BTRC C10orf95 C14ORF56 C1orf35 CABP5 CASP10 CASR
CCDC144A CDK3 CEP164 CETN1 CHRNB3 CLCA3P CLCN2 CNKSR2 CNOT4 CNTN5 CNTNAP3B CPT2 CRY2 CST8 CTAGE1 CUL3 CXXC1 CYLC1 CYP2B6 CYP2U1 CYSLTR2 DDX10 DELEC1 DHODH DIAPH2-AS1
DIAPH3 DLGAP1 DLGAP2 DMC1 DNAH3 DRICH1 E2F1 ELK4 EMILIN2 ENOPH1 ENTPD6 EPHA5 EYA3 F2RL3 FAM135A FAM13C FAM224A FAM66D FAM76A FBXW10B FLJ11292 FLT1 FOXH1 FRMD8 FSHR
G6PC2 GABRG2 GABRG3 GAD2 GALNT8 GARNL3 GDNF GFM1 GNRHR GOLGA6A GPATCH2L GPR107 GPR75 GRIK1 GRIN2C GRM1 GRM6 GRM8 GSN-AS1 GTPBP10 GUCY2F HCG4B HCN4 HECW1 HNF1A
HNRNPA3P1 HSD17B10 IAPP IFNA10 IFNA16 IFNA2 IFNA5 IFNA6 IFT25 IGHG1 IL17A INO80D INSRR INVS ISG20L2 KATNB1 KCNH6 KCNJ1 KCNK13 KIAA0509 KIAA1654 KIF24 KIF5A KLHL25 KRTAP2-4
L2HGDH LAMB4 LCOR LHCGR LINC00574 LINC00588 LOC100130331 LOC100505960 LOC100507164 LOC51145 LOC57399 LOC644450 LRRC14 LRRC37BP1 LSM5 LZTS1 MAGEB4 MBOAT7 MED25 MED8 MGC4859 MIP MT4 MTMR7 MTNR1A
MUS81 MYCNOS MYEF2 NAG18 NAT8B NDUFC1 NMBR NOS1 NOX3 NPAT NPVF NPY2R NSUN7 NUP188 NUP214 NUSAP1 ODAD2 ONECUT1 OPRM1 OR10H3 OR12D3 OR1D2 OR1E1 OR2B2 OR2B6
OR2W1 OR5I1 OR7C1 OR7E24 PARD3 PAX3 PAX4 PCNX2 PDC PDE12 PDPR PEX5L PICK1 POLR2I POM121L2 POU2F3 POU4F2 POU6F1 PPEF2 PPIA PRAMEF12 PRDM5 PRO2012 PRORP PRY
PSG11 PTGER3 PTPRJ PTPRN RAD54L RARS2 RCAN3 RCVRN RECQL5 REG1CP RFX3 RGS12 RHBDL1 RIC3 RNF185 RPL10A RPL13A RPL3 RPS14 RREB1 RTEL1 SAP130 SCAND2P SCIN SCN11A
SIM1 SLC22A14 SLC25A30 SLC25A6 SLC28A1 SLC34A1 SMIM2 SNX29 SP3P SPACA1 SPATA31F2P ST3GAL2 STUB1 SUGP2 SYCE1L TAAR5 TAS2R13 TAS2R14 TAS2R16 TAS2R7 TAS2R8 TBCE TBR1 TBX6 TDRKH
TEX10 TEX12 TEX28 TEX41 TFDP3 THPO THRA TLL1 TMCO1 TOP3A TPT1 TRAPPC14 TRAPPC9 TRD TREH TRIM48 TRPA1 TRPC3 TRPC7 TRPM1 TRPM3 TRPV5 TTTY2 TUB TUBA8
UBA52 UCP1 UNC13A USH2A WAPL WRNIP1 YME1L1 ZFR2 ZIC4 ZMAT4 ZNF154 ZNF157 ZNF174 ZNF205-AS1 ZNF208 ZNF287 ZNF355P ZNF442 ZNF484 ZNF507 ZNF549 ZNF550 ZNF586 ZNF695 ZNF696

Set: BMPR1A knockdown 96h PC3
